Gene set: CPC009 HA1E 6H-BRD-K23149109-10.0
Species: Homo sapiens
Database: Enrichr library LINCS L1000 Chem Pert
Set type: genes differentially expressed after treatment with a drug or compound
Resource: https://clue.io/

Up-regulated or higher (60):
AP2S1 SLC30A10 SLC29A1 TLCD3A KCNJ12 C19orf53 GADD45B CRY2 PLS3 EIF4B KIF5C RFPL2 RFX1 ASRGL1 GRIK1 YME1L1 SLC27A3 GHR ALMS1 KIR3DL1 HIC2 EPS8L2 GCLC AK2 DCK
EN1 ADH5 FXR1 FRZB ARHGAP35 BIRC2 GRID2 PLXNA1 TAF4 APEH C5 RRAGA CASC3 ABCA4 SMNDC1 PLSCR4 SLC38A6 SLC3A2 DOCK9 ARHGAP33 NKAPD1 RNASEH2A CCDC81 CEP76 CD55
GTF2H3 PLP1 GRN ENTREP3 FLJ42627 UBE2C AMZ2 DUOX2 FAIM ERAL1

Down-regulated or lower (30):
- CHIC2 (cysteine rich hydrophobic domain 2)
- AAGAB (alpha and gamma adaptin binding protein)
- IPPK (inositol-pentakisphosphate 2-kinase)
- DAXX (death domain associated protein)
- CPOX (coproporphyrinogen oxidase)
- ARID4B (AT-rich interaction domain 4B)
- CREB1 (cAMP responsive element binding protein 1)
- COPS8 (COP9 signalosome subunit 8)
- PMS2P5 (PMS1 homolog 2, mismatch repair system component pseudogene 5)
- PDE4DIP (phosphodiesterase 4D interacting protein)
- BABAM2 (BRISC and BRCA1 A complex member 2)
- CRBN (cereblon)
- AIPL1 (AIP like 1 HSP90 co-chaperone)
- ARMH3 (armadillo like helical domain containing 3)
- PLA2G2E (phospholipase A2 group IIE)
- ZNF83 (zinc finger protein 83)
- GNL3L (G protein nucleolar 3 like)
- ZNF821 (zinc finger protein 821)
- B4GALT3 (beta-1,4-galactosyltransferase 3)
- ABCA5 (ATP binding cassette subfamily A member 5)
- ABCA6 (ATP binding cassette subfamily A member 6)
- ARHGEF7 (Rho guanine nucleotide exchange factor 7)
- FAM234B (family with sequence similarity 234 member B)
- CEP135 (centrosomal protein 135)
- ASMT (acetylserotonin O-methyltransferase)
- PTPRJ (protein tyrosine phosphatase receptor type J)
- ARID3B (AT-rich interaction domain 3B)
- LDB3 (LIM domain binding 3)
- TP53BP1 (tumor protein p53 binding protein 1)
- NPBWR2 (neuropeptides B and W receptor 2)
